# Trimethadione-535 mg/kg in Water-Rat-Kidney-1d

Organism: Rattus norvegicus
Source: Enrichr library DrugMatrix
Set type: genes differentially expressed in rat or human cells and tissues after a compound
Resource: https://ntp.niehs.nih.gov/drugmatrix/

Up-regulated or higher (391):
Fh, Dnajc9, Pggt1b, Cmpk1, Tsc22d1, Pgam1, Cyp4a8, Pnp, Aspg, Myh9, Anpep, Fads1, Akr1b1, Higd2a, Degs1, Copa, Grn, Aifm1, Tram1, Ermp1, Calm3, Sdcbp, Hcfc1r1, Gnb1, Wwc2,
Abtb2, Ctbp1, Ewsr1, Hypk, Snw1, Gstp1, Tmed2, Rab29, Igsf11, Epcam, Itgb1, Dio1, Dstn, Abca2, Hadh, Clcnka, Tmem252, Smim7, Minpp1, Litaf, Acadm, Trappc1, Cndp1, Atp5pb, Nherf1,
Parp2, Slc22a5, Bgn, UGT1A6, Slc48a1, Mgp, Bkgd, Pycr2, Dcph1, Sptbn1, Micos10, Tmbim6, Sdhb, Ccni, Septin4, Srsf5, Nme1, Rheb, Wls, Cnpy3, Rnasek, Pdk2, Acaa1b, Atp5mc3, Usp5,
Adss2, Pttg1ip, Chpt1, Rhoa, Rpl29, Slc7a7, Unc5a, Ezr, Upb1, Slc9a3, Coprs, Uap1l1, Pck1, Gpha2, Rmnd5a, Dhtkd1, Tspan3, Mgat1, Bzw1, Mtmr6, Smagp, Npm1, Hsf1, Lrpap1, Cth,
Ccl6, Ces1c, Copb2, Pdcd7, Cyp1a1, Atad1, Glmp, Plekha1, Cryz, Fahd1, Atp1a3, Acta2, Trappc6a, Id3, Kcna2, Slc25a33, Apcs, Rack1, Rere, Slc37a4, Slco1a1, Pnpla2, Sypl1, LOC690109, Fbxw11,
Itm2c, Ddx27, Wdr83os, Slc25a10, Trpc4ap, Rab11a, Cltc, Ethe1, Ppp1cc, Ndufb11, Mbtps1, Tcp1, Arf5, Ugdh, Aqp7, Ubqln1, Dynll1, Ndfip1, Ppp1cb, Lamtor1, Tubb5, Crtap, Sf3b2, Clk2, Slc25a3,
Akr1a1, Pabir1, Spp1, Smim14, Mtm1, Cdo1, Idh3g, Atp5po, Gatm, Dusp2, Plekhb2, Txn1, Ppp2ca, Cela1, Smpd1, Fmo1, Gclc, Atp5mc2, C1qbp, Csrp1, Fbxl5, Cstb, Msh2, Bri3, Rad23b,
Clic4, Plau, Col4a1, Ciapin1, Cib1, Esd, P4hb, Lsm5, Atp5f1d, Ppfia4, Pgap6, Pls3, Nudt4, Ak2, Lypla2, Hnmt, Taf11l1, Uso1, Bpnt1, Gstt3, Rnf10, Oxa1l, Tpm4, Tln2, Abhd14b,
Vdac2, Ndufb10, Tardbp, Lamp1, Clp1, Mal2, Cdh1, Pyroxd2, Umod, Rhot1, LOC120102456, Coa5, Cpt1a, Guk1, Arl8b, Sod1, Jade1, Slc3a2, Ldhb, Cox5a, Sec22b, Shb, Maf1, Lsm14a, Plbd2,
Pmvk, Arl1, Prpsap2, S100a4, Tep1, Cpq, Snx3, Akr7a3, Ptger3, Pcbp1, Gosr1, Cycs, Echs1, Mrps35, Ube2z, Cox15, Hk1, Zfand6, Slc7a12, Cdc42, LOC103690178, Taldo1, G0s2, Anxa5, Ndst1,
Mfn2, Msmo1, Adi1, Ppp1r1b, Bsg, Scoc, Canx, Ccdc47, Slc3a1, Cyb5a, Rock2, Mdh1, Ndrg1, C10h5orf15, Ndufaf8, Thada, Tjp1, Zfyve21, Cisd1, Trim28, Acox1, Csad, Serp1, Gdi2, Hmgn1,
Sub1, Kctd6, Il33, Pgk1, Wbp2, Hprt1, Dnaja2, Rnf5, Cd63, Nr0b2, Cyp51, Tmt1a, Ninj1, Ivns1abp, Ppm1b, Inmt, Snx5, Prdx1, Hipk1, Nipsnap1, Rnps1, Stard7, Sfr1, Vps51, G3bp2,
Mrpl15, Marchf6, Atp5f1c, Tsn, Psmc1, Gpx3, Ak4, Tprg1l, Ephx1, Atp6ap2, Arid2, Mrpl52, Ppp2r1b, Mrfap1, Sumo3, Pecr, Psat1, Hsbp1, Dusp7, Atp1b3, Calb1, Slc49a4, Larp4b, Nudt16l1, Slc38a3,
Ccdc80, Cryab, Tpt1, Macir, Ldha, Abhd17c, Prdx2, Tns1, Aldh6a1, Agrn, Decr1, Rps8, Ndufs7, Map2k1, Aadat, Rbm39, Psma1, Cotl1, Pllp, Mrpl17, Samd4b, Pole4, Ndufa5, Rraga, Ywhah,
Srsf11, Cd74, Slc22a2, Rtl8a, Perp, Stmn1, Immt, Rrp7a, Bckdk, Ndufa3, Sccpdh, RT1-Da, Mpc1, Anp32e, Gabarap, Gadd45a, Timm17a, LOC685548, Pgrmc1, Gnai3, Dpp4, Sec11a, Kiaa1191, Pbld1, C20h6orf136,
Haus4, Igfbp5, Vps29, Tff3, Rexo4, Sec31a, Fbp1, Arf4, Rela, Egf, Manba, Selenop, Smad4, Cox18, Agxt2, Slc27a2

Down-regulated or lower (209):
Abcc4, Acadvl, Acot9, Acp2, Acsm2, Acy1, Add3, Adora3, Ahdc1, Alcam, Anapc11, Ankrd13c, Anxa1, Apoe, Aspa, Atp2b1, Atp5mc1, Atp5mf, Bach1, Banf1, Bend5, Bnip3l, Bola1, C5h1orf210, Camk2n1,
Capn15, Cdc50a, Cdkn1c, Chchd3, Churc1, Cic, Cisd3, Clic2, Cltrn, Cmbl, Cope, Cops4, Cops6, Copz1, Cox7b, Creg1, Csde1, Ctsh, Cxcl12, Cxxc5, Dapk1, Dcxr, Ddc, Defb1, Dis3l,
Dmgdh, Dnajc15, Dnpep, Dus1l, Emc10, Enpep, Eps8, Erp29, Espn, Faap24, Fahd2a, Fgf9, Flna, Galnt2, Gchfr, Gda, Ggh, Glod5, Glul, Gpr21, Grhpr, Gsta2, Hao2, Hexa, Hnrnpm,
Hrg, Hspa5, Hspa8, Ibsp, Ikzf5, Inhbe, Ints13, Ipmk, Irf2bpl, Jmjd1c, Kdm5b, Khk, Klc1, Kmt2b, Lactb2, Lamtor2, Laptm4b, Ldhal1, Lrp2, Ltap1, Lyz2, Lzts2, Macrod1, Man2c1, Map3k12,
Map4k3, Marcks, Med1, Mmp2, Mpp1, Mrpl16, Mrpl18, Mrpl43, Mrpl45, Mrps33, Mrps5, Msl2, Mxd4, Naxd, Ndufb7, Ndufb8, Ndufs2, Ndufv2, Nf1, Nfib, Nlgn2, Nomo1, Nptxr, Osgin1, Pacc1,
Pah, Park7, Pdpk1, Pfdn5, Pitpnb, Plcg1, Plpp3, Pmpca, Polr2f, Popdc2, Ppp4r3a, Prelid1, Prodh2, Prph, Prss8, Psma4, Psmb3, Psmb4, Psmc2, Psmd11, Pts, Pxmp4, Ran, Rbbp7, Rbis,
Rbp1, Retsat, RGD1564906, Rnls, Rpl12, Rpl23, Rpl32, Rpl39, Rpl6, Rpp14, Rps17, Rps19, Rps20, Rps3a, Rps6, Rpsa, Sar1b, Sars1, Scn4a, Secisbp2l, Selenoh, Sertad1, Sfpq, Slc19a1, Slc22a12,
Slc25a30, Slc4a4, Sod2, Son, Spop, Spp2, Src, Stk10, Stmp1, Stt3b, Tacr1, Tagln2, Tbca, Tgoln2, Timm13, Tmed7, Tmem176a, Tmem223, Tmem256, Tmlhe, Tnc, Tnpo3, Tpm2, Trappc5, Txnip,
Ubl3, Uqcc2, Uqcrh, Urod, Use1, Uty, Vdac3, Wbp1l, Ybx1
